BRD-K04887706_AKT-inhibitor-1-2_SKBR3_3_h_10_um
Homo sapiens, Harmonizome dataset LINCS L1000 CMAP Signatures of Differentially Expressed Genes for Small Molecules

Set type: small molecule perturbation
Association: gene-small molecule associations by differential expression of gene following small molecule perturbation
Measurement: gene expression by L1000 assay

Increased expression (38):
1060P11.3 AKR1C3 CEACAM6 CYP1B1 DDIT4 DDX3Y DEPP1 DHCR7 DPEP1 DUSP5 FADS1 FDPS GPRC5A HERPUD1 HMGCS1 IDI1 INSIG1 JADE2 KDM4B LDLR MAGEA3 MARCKS MSMO1 PDZK1IP1 PGGHG
PLAT PLAU PTGES REG3A RPL27A RPS4Y1 S100A7 S100A9 SRGN UGCG VEGFA VIM WDTC1

Decreased expression (23):
- CADM1 (cell adhesion molecule 1)
- SCG5 (secretogranin V)
- PMM2 (phosphomannomutase 2)
- NPY (neuropeptide Y)
- GRIA2 (glutamate ionotropic receptor AMPA type subunit 2)
- A2M (alpha-2-macroglobulin)
- CCN1 (cellular communication network factor 1)
- MYLK (myosin light chain kinase)
- TF (transferrin)
- L1CAM (L1 cell adhesion molecule)
- TSPAN1 (tetraspanin 1)
- TACSTD2 (tumor associated calcium signal transducer 2)
- WFDC2 (WAP four-disulfide core domain 2)
- FRZB (frizzled related protein)
- PDE4DIP (phosphodiesterase 4D interacting protein)
- ITGA6 (integrin subunit alpha 6)
- GPM6B (glycoprotein M6B)
- ACTG2 (actin gamma 2, smooth muscle)
- LPAR1 (lysophosphatidic acid receptor 1)
- PPP1R3C (protein phosphatase 1 regulatory subunit 3C)
- FABP5 (fatty acid binding protein 5)
- PROM1 (prominin 1)
- ID2 (inhibitor of DNA binding 2)
